Set: lidocaine-1499
Species: Homo sapiens
Database: Harmonizome dataset CMAP Signatures of Differentially Expressed Genes for Small Molecules
Set type: small molecule perturbation
Association: gene-small molecule associations by differential expression of gene following small molecule perturbation
Measurement: gene expression by microarray

Increased expression (100):
CAMKMT SOX10 NRF1 FBXL7 DLX2 F3 KCNQ2 PORCN CCL22 HECW1 NUMA1 YY1 IL12RB1 ACTN2 KCNS1 TCF12 TJAP1 PTPRA LAT2 LOC729164 KLF9 MBOAT7 PLEKHF1 TMPRSS3 TAOK2
MRPL41 MRNIP SLC30A5 TWF2 PCDH17 BIN1 GREB1 IGL NDRG2 WDR33 SCD5 CCDC57 LRRC23 CACNA2D2 CREB1 MTA2 FBXO21 SOS2 FBLN1 NKRF SLC17A2 C8ORF60 MAPK14 ALOX15 VAC14
SRRT PPP4R3A F2R B3GNT3 FOSL1 MMP25 EHD2 TAOK1 BTG2 EMID1 AHCYL1 PTGS1 FKBP1B ACACB ATG3 UCHL1 RAB14 TBC1D17 ZBTB33 SELPLG ENGASE APBB2 S100A2 SLC19A1 FAAH
CLEC11A OAS2 MUL1 PIGN LMAN1 EIF4G2 ROM1 IGHG1 UBE2W DRC9 PIP5K1A TGFB2 SMAD3 KLHL29 CCNO MZT2B BCAS1 IFT27 SDC3 UTP25 LAMP1 VN1R1 KIF13A FBXO11 ACSL6

Decreased expression (100):
ABCA5, ABHD14A, ACADS, ACTG2, AZI2, BATF, BIK, C21orf91, CAPN5, CD302, CDC42EP1, CEP70, CHML, CHST11, CILK1, CLK1, CNKSR1, CTAGE9, DUSP2, DYRK3, ELOVL4, ERN1, FANCC, FBXL2, FEM1C,
FLJ22184, FOXN2, FUT1, GABRB2, GAMT, GPATCH2L, GUSBP3, IDI2-AS1, IFT22, IFT70A, IRF6, ISG15, KIZ, KYAT1, LIN7A, LINC00339, LOC257152, LRP3, LRRC37A2, MAPKAP1, MB, MCOLN1, MCOLN3, MRPL52, NDE1,
NDRG4, NKX3-2, NRGN, PACS1, PCDHA9, PLA2G10, PLCXD1, PMCH, PMM1, PPCS, PRKCE, PRRG1, PTK6, RFTN1, RNF113A, RNF43, RPS6KA5, SH2B3, SLC22A14, SLC4A8, SMARCD3, SORBS3, SP1, SPINK4, STARD3,
SUV39H1, SYT17, TCIRG1, TCTA, TDRD1, TINF2, TMEM14A, TRAF5, TRMT13, TRMU, TUBA3C, UBE2L6, UBQLN4, UFSP2, USP19, VPS39, XPNPEP3, ZCWPW1, ZKSCAN3, ZNF16, ZNF205, ZNF423, ZNF432, ZNF623, ZXDC
